Organism: Homo sapiens
Source: Enrichr library LINCS L1000 Chem Pert
Set type: genes differentially expressed after treatment with a drug or compound
Resource: https://clue.io/

Up-regulated or higher (102):
CTSA ANPEP SOX9 LY96 DUSP10 MSLN SLC75A1 GREM1 PSMB8 TCN1 CXCR4 MVP TRAF5 TPP1 PLAAT3 SIK1 ACP5 DUSP6 CCN2 IMPDH2 SH3YL1 AMIGO2 NT5E EDN1 CCN1
GDF15 MGP ADIRF ITGA6 CD24 TSPO FOXO4 WDTC1 A2M CD55 FOLR1 ANXA4 RNASE1 GSN FOXO1 DUSP1 CHI3L1 FXYD3 BEX1 AHNAK2 PDGFC CRISP3 GPR137B SPINT1 GGA1
PDGFD MARCKSL1 ORAI3 SULT1C2 ERBB2 LYZ MACF1 ASAP2 CARD10 RGS1 DAB2 HLA-E DDX17 GNB5 MMP9 SQSTM1 IDS LGALS8 RAB4A PLSCR3 PLK2 RASA1 SLC44A4 HLA-F PDLIM5
MAFF TUBA1A RAP1GAP GPC4 RGCC CP OLFM4 IRS2 IGKV1-5 HNMT ETV1 LIMS1 LIMA1 MFAP5 APBB2 TMEM14A PPIC WDR13 IFI27 KLF4 BTG1 CTSK FGFR2 C2CD5 DARS1
MGLL GPNMB

Down-regulated or lower (40):
S100A9 C7 PDLIM1 ALDH1A3 CX3CR1 RDX SLC2A5 NKX3-1 TFPI2 SMNDC1 CKS2 LPAR6 KIF14 RAD23B PSRC1 ITM2A BIRC5 IFRD2 MAL CDC42 NT5DC2 HIGD1A ANKRD49 ODC1 PSMA2
PHGDH DHCR7 WNT5A PXMP2 SLC7A5 DMTF1 KRT10 FKBP5 ME1 COL4A5 ALOX15B CCNA2 EMP3 MYBPC1 NELL2

Set: LJP007 HT29 24H-INK-128-0.12
